Organism: Homo sapiens
Source: Harmonizome dataset Carcinogenome Chemical Perturbation Carcinogenicity Signatures
Set type: small molecule perturbation
Association: gene-small molecule perturbation associations by differential expression of gene following small molecule perturbation
Measurement: gene expression by L1000 assay

Increased expression (739):
BLCAP, RPP38, LCN2, INPP1, CDPF1, POLD4, CCDC92, P4HA2, TIMP2, LRP10, ABHD4, DDB2, CEBPZ, IGFBP3, CPSF4, MVP, MICALL1, UBQLN2, H2BC12, RFNG, VPS28, TERF2IP, GPC1, RPS6KA1, EGR1,
DNAJB2, INTS3, DFFA, LOXL1, DUSP14, PRKCQ, CLPX, MAN2B1, H2BC21, LRPAP1, IER3, TNIP1, DYRK3, MCOLN1, TIGAR, ABCB6, CTSL, MINDY1, BECN1, CNPY3, CTTN, KIFBP, NIT1, SLC75A1, TRIB1,
ATP6V0B, FOSL1, PRKCD, ASCC3, UBE2Q1, SMAD3, BACE2, PHLDA3, GALE, RBM15B, TUBB6, ATP1B1, DUSP6, XPC, STX4, SKIC2, PNKP, PLK3, SCAND1, SLC29A3, FOXO4, YPEL5, FOXJ3, IL4R, ADGRG1,
PIGT, KLHL21, FRS2, GRN, MAD2L1BP, MAP7D1, MTCH1, ZNF79, RALB, UBE2A, PLA2G15, ZNF557, PTPN6, DHRS7, MYLK, PSMB10, H2AC6, THSD1, HECTD3, TOMM34, TREM2, S100A13, FBXL12, LSR, CDK9,
IFNAR1, ATG9A, DDX27, BAD, ACOT9, PHF1, ERCC5, OPTN, SNX7, ATP6AP1, ZMAT3, CAB39, RNF25, GIPC1, CDKL3, DDR1, ANKRA2, TNFAIP8L2-SCNM1, ISCU, MBD1, ITFG1, FASTKD5, FAU, TOR1A, ADO,
ZNF394, GPN2, TMEM59, GSDME, HCFC2, HSPB1, CAVIN1, ORMDL2, COG7, SNIP1, NCOA6, ATG2A, CLK3, IDUA, TWF2, YY1AP1, NOTCH1, GNAI1, TEX10, VEGFC, CSNK1G3, EMC3, SERINC3, CASC3, MOCS3,
FAM50A, MON1B, SRC, CDK5RAP1, KDM5A, H1-2, UFM1, KDM3A, LPAR2, INPP4B, GPR87, SPSB1, STAT3, SAA2, YJU2B, SQSTM1, TOE1, SETD1A, TRIM8, COL7A1, MIDEAS, ABITRAM, MLF2, ZC3H12A, RNF220,
CBR3, COL4A6, HSPB6, RAB5IF, HSPA1A, MMP24-AS1-EDEM2, GADD45A, MAPK13, EPAS1, GABARAPL1, PI4K2A, TGFB1I1, SIN3B, LAMTOR2, HSPBAP1, TRAPPC6A, TRAPPC14, CTSD, ZBTB48, ITCH, GLRX, TSTD2, MAPKBP1, MOSPD1, PINK1,
SERINC1, LAP3, C1QL1, KHDC4, SPATA20, SRP14, NSUN3, ERCC3, ITGAV, ABCC10, RIPK1, STN1, EGFR, RBKS, POLR3C, RALGAPB, RB1CC1, ZNF629, MDM2, YIPF3, SYF2, YTHDF1, FIS1, RNF4, MEIS1,
PSMD7, TRIM38, BBC3, DOLK, TRPC4AP, METTL25B, ABCF3, ASB8, TMEM187, ELL2, FAM32A, STOM, ASTE1, SGCB, PGAP6, TUBG2, SNAP29, BAX, ABCG1, METTL22, ROGDI, TNFSF9, PTPN4, STAT1, MOAP1,
ARHGEF18, ELP3, HSF2BP, MNT, EIF2B2, VPS9D1, H2AC19, FDXR, SHC1, TNFRSF12A, SYNPO, RSF1, NCF2, DNASE1L1, DOK7, CCDC57, WFS1, MAP3K14, GBA1, EIF6, LGMN, CHIT1, TRIP12, NDUFS1, CFLAR,
APH1B, LAMC2, LAMA5, FADD, PSMB8, FXR2, CSRNP2, LOC124900275, BMP1, MBD5, SCPEP1, F8A2, CNPPD1, MMP9, WBP4, CYP4F11, KLHL36, CPM, CTNNAL1, NFKBIA, AKAP8, UBE2L6, ELF4, CLIP4, TEAD3,
DUSP11, UBN1, RRAGC, TNKS2, SQOR, CAMLG, GAK, SEMA3F, ZBTB43, PMS2, ITGA5, SUPT7L, PTPRR, COL4A5, CAP1, KHDC1L, UBA52, MSMB, CEBPB, PBXIP1, GHITM, ANXA8L1, TRIAP1, ALDH1A3, ARPC2,
EHD2, MAF, DIPK1A, PRKRIP1, TRIM32, FRMD4B, NPTXR, GTPBP8, THAP10, RELB, COX8A, UBR2, PPIE, TICAM1, FERRY3, ZNHIT2, GDI1, GNB5, NAA35, CIC, ABCA1, BTG2, PRKAA1, CGRRF1, SUPT6H,
DUSP3, OSGIN1, COL17A1, ZBED5, GABRE, LAMB3, EFHC1, COX6A1, ARMCX4, SOX15, TEX14, CDC42EP3, SFXN3, RETREG2, TBC1D2, RDH14, SLC12A6, CYTH2, QRICH1, ADRB2, ALAS1, PEX26, PDCD10, PPARD, MGRN1,
UBE2H, NPDC1, ASB7, PARP6, PAGE4, MAP3K11, WDR26, TMEM185B, RRS1, DNAJB5, CCSER2, GCLC, EIF1B, AVPI1, VPS11, SPTAN1, HGS, ZNF768, PNRC1, ADGRF1, JAK1, PMAIP1, DYNLRB1, TINF2, CNPY4,
EEF1B2, MRPL33, E2F2, TSPAN3, RIC8A, DOK4, CLEC16A, CLBA1, EAPP, AOPEP, SLC4A1AP, TP53I3, LYRM2, PROCR, HOXD11, TCFL5, MEAF6, MICALL2, OFD1, FPGS, EMC7, CHD3, KIAA0232, MAFF, SUGCT,
CDK20, MAN2A1, HSD17B14, DKKL1, RC3H2, GALNS, BPNT2, CIRSR, AGL, DRAP1, SETBP1, POMT1, RFX5, PEX19, KIFC3, APOE, MYL5, NINJ1, BAG6, PAOX, RUSC2, SAGE1, SIRT7, DYNC1I2, IRF9,
TCP11L1, GAS6, SMURF1, GABARAPL2, NBR1, ADAR, COX7A2, ROM1, HPSE, ATMIN, ICAM5, MEGF8, RTF2, TM9SF4, CPLX3, TAX1BP3, SERTAD3, FEZ2, TGFB3, EPHA2, ZNF148, CORO7-PAM16, FSTL3, ADNP, RGCC,
PIP5K1A, DPF2, RING1, ZYX, ZER1, CHCHD2, TMUB2, ATF3, SMIM7, CSNK1G1, PIK3R3, TRIM13, ALDH7A1, TFDP2, RASAL2, SPATA7, ARID5B, RELA, HOXA1, BABAM2, UQCC1, BTG3, ULK1, TM9SF2, POLR1D,
SLC50A1, SLC25A28, TRIM11, CALCOCO1, CDIPT, MEIS2, CREBBP, DGKA, SZT2, PLEC, ODR4, TMBIM1, ZNF33B, FUCA1, TCIRG1, TEX11, MED9, NAA60, PIGG, SPEG, TRIM68, DCAF16, MMAB, HOXD10, ARPC1B,
KCTD17, SCHIP1, EED, SLC25A44, ASXL1, TWIST1, UTP11, AP1G1, NFATC4, ARIH1, LITAF, JUN, SLC67A1, IDH3G, KLF7, SLC22A4, CLSTN3, WDR73, ALOX15B, TMSB10, ACYP2, CARD10, PTPN1, CCNA1, TACR2,
WASHC5, FBXW4, RNF115, FLRT2, CD9, RPL21, ZMPSTE24, MED15, CLSTN2, LARP6, IGF1R, RGPD1, MAN2C1, H2BC14, GAPVD1, COQ8A, PDLIM7, ZNF23, TFE3, ORAI3, SREBF1, SNAPC2, SCRN1, KRT17, IRS1,
PTPRF, SOCS2, SUPT5H, CDC42BPB, MMP24OS, DCTN6, CST3, TRIM22, SPSB3, MXI1, MCUR1, TERF2, ZKSCAN5, ABCC3, NGF, ZNF646, B4GALNT1, OXLD1, HLA-E, ZNF580, GTF2F1, FLRT3, MTMR1, BAK1, RHOG,
ABI2, PLEKHO1, ATP6V1E1, EFNB1, THTPA, MSTO1, FBRS, RNF113A, PLPP1, KCNA2, GULP1, COQ9, PER3, TMEM131, BBS4, H2AC7, NIPAL3, APPL2, TMEM184C, RPS19, BAG3, PHF21A, PPME1, TNFRSF10B, PIGV,
HMGCL, WDR1, AMZ2, NME8, GIGYF2, PPP1R13B, WNT10B, MEA1, H2BC4, RPL12, RABGGTA, COQ10B, ABCG2, NOP2, CRIPT, MRPS15, BRSK2, CLPB, CFB, PAFAH2, GPBP1L1, IL1B, WDR44, TSG101, SLC9A8,
ATG4A, ZNF12, NBEA, PORCN, FBXL8, RNF103-CHMP3, BASP1, WNT5B, MAIP1, AEN, SUN2, SLC19A3, HCFC1R1, PIAS3, VAMP2, CIAO2B, DMRT1, CCNJL, PLEKHB2, ARSA, HADHB, SCRN3, HLA-DMA, MEF2D, ATOSB,
DDA1, ZFYVE26, CKB, H2AC25, PTPRM, SETD3, NEFH, GABRD, HEXIM1, NYNRIN, CAMK2N1, SLC2A1, OVCA2, PSMB4, MYO5A, IER2, TARS2, OSER1, RASGRP3, MTMR14, ZMIZ1, HPS6, CAVIN3, USP27X, BFSP1,
COL9A2, HOXA4, ARHGEF17, SLC44A4, YME1L1, GTPBP2, EIF4G3, RNF103, H2BC5, RPRD2, DHX8, DOHH, HSD3B2, WDR83OS, ELMO2, UBFD1, MAU2, CYP2A13, EGR4, PRRC2C, DHRS3, NFS1, ATG12, PTCD2, ISG20,
MLYCD, TMEM127, MSLN, ZMYM2, PRRG2, FAM246A, HCCS, ERCC6, HUNK, RPS12, CDH22, EDN1, VAMP7, LRRC47

Decreased expression (673):
LSM6, PLK1, RPIA, MELK, MYBL2, CDC20, POLE2, PLEKHJ1, PYCR1, LBR, RFC2, PSMG1, TCTN1, CCNA2, UBE2C, STMN1, MYC, PSRC1, ETFB, SLC7A5, PCBD1, HACD3, CCNB1, NT5DC2, EIF4EBP1,
ZW10, PCK2, AURKB, BIRC5, TOP2A, NUP85, TCERG1, CHEK1, CDK1, FGFR4, SLC5A6, BLMH, HERPUD1, PCCB, PCNA, CCNB2, PGM1, ENOPH1, HAT1, MAD2L1, KIF11, HMGCS1, HMGCR, CDK4, GINS2,
KIF15, EPB41L2, SPC25, TLR4, G3BP1, CNDP2, PHGDH, KIF4A, CENPA, HMGA2, RACGAP1, PAICS, TMEM109, CDC6, KIF14, AARS1, TIMELESS, CENPE, FABP5, CDKN1B, ZNF586, MSH6, YKT6, TMEM97, TPX2,
CHEK2, HMMR, NCAPG2, CD320, DCK, POLR1A, POLK, ASF1B, CDT1, HMGB2, MYL9, TEDC2, B4GAT1, TK1, LOC124907782, ALDOC, CDC25B, PAFAH1B3, HSD17B11, FOXM1, AURKA, DLGAP5, KIF18B, MIS18A, AKR7A2,
GET1, DSCC1, WEE1, FBXO5, TIMM9, CDCA3, HNRNPA2B1, CHAF1A, SPAG5, OIP5, IFRD2, BZW2, CHAF1B, TROAP, SLC27A5, FDFT1, UNG, LMNB1, PBK, ASPM, DAZAP1, HADH, USP1, UBE2S, ORC6,
PROS1, DHFR, POLR1G, MRPL12, PTGES3, POLR2I, MTHFD1, ADI1, GFUS, WDR18, GTSE1, IARS2, KIF18A, PARPBP, SCCPDH, UGDH, TMPO, SKA1, RFC3, ISOC1, MCM5, PYGL, BORA, POLE, TTK,
MCM10, PECR, TAF4B, ST6GALNAC2, GAR1, CDCA8, NFKBIB, CLIC4, TLCD3A, LSM5, CENPM, NUP93, CDC25A, ZWINT, FEN1, GINS1, SLC2A6, ERCC6L, PLK4, GCSH, DONSON, CDKN3, RFC5, SHMT2, ECT2,
TFDP1, PUS1, NUP37, MCMBP, TRIP13, SMARCD2, DAG1, MRPS2, SOAT2, RBM14-RBM4, DNMT1, TIPIN, LSM7, NEK2, SMC4, TRMT5, SUV39H1, DTYMK, NRIP1, KPNA2, HS2ST1, MKI67, ACAA1, ELOVL6, ITGAE,
NCAPH, VDAC1, ABCE1, GCAT, HNRNPA3, DTL, TRIB3, MCM4, SLC25A13, EXO1, PDIA5, KIF23, PRC1, SNRPA, PLCB3, USP6NL, MCM6, BUB1, DEPDC1, CDK2, UCHL5, SERPIND1, NUP133, RNF130, HNRNPM,
SHCBP1, HMG20B, PGRMC1, DNA2, DUT, HELLS, AEBP1, TBC1D10C, FIRRM, PHLPP1, U2SURP, VRK1, SLC37A4, AXIN1, PSAT1, FTCD, THOP1, OAT, GPT, ADISSP, HJURP, MCUB, DCPS, TRAIP, VGLL4,
NDUFB6, VASH2, CEP55, NENF, SMARCC1, RFC4, SRSF3, NUP210, ERBB2, PIMREG, ICAM3, MRPL19, CCT6A, KIF22, BFSP2, MAT1A, TM9SF3, EMC9, CRIPTO3, COBL, ABL1, XPOT, ATAD2, TXNDC5, MCM7,
TMEM123, FCN1, BTBD2, SIPA1L1, CASP7, CLN6, CKS2, RCN3, NFYB, VCAN, ALG6, SPDL1, TIMM13, S100B, FPR2, MBL2, ICMT, UXT, POLA2, ATL2, PXMP2, SNX10, DCN, ARHGAP11A, IMPA2,
LSM3, NDC1, ASAH1, DCTD, LAGE3, RRM2, EGF, PSME1, MARCO, GGCT, SRD5A1, HMGN2, WDHD1, SRSF2, CENPU, BIRC2, RNASE4, SHMT1, INCENP, WRAP53, EIF4E, ANAPC5, LARS1, KIF20B, ZNF107,
ENO1, FBL, NPC1, CAMKK2, POLA1, CLDN3, POLD1, SAP30, ANKRD28, GGH, ASGR1, GLOD4, MPST, UBXN8, SNRPF, TACC3, SLC2A2, FABP1, SMCO4, PTTG1, ERO1A, EPRS1, ALDH8A1, TTLL12, GSTM5,
MLLT10, DHRS4, BRCA1, KDELR2, ARID3A, DBF4, ADH6, TXLNG, PLG, ALG3, CERK, RAD51AP1, CILP, SLC25A20, PAH, MAGOHB, SLC35F2, ICAM2, DCTPP1, PIP5K1B, SPDEF, ZNF83, NUDT1, GPHN, PFAS,
PRPF31, MLANA, SCARB1, PDK3, FANCA, GDPD3, FANCG, LCK, PPID, GLYAT, SERPINC1, PCDHGA3, TCTN2, SLC25A10, BHMT, ITGB3BP, MSH2, HSPD1, PSMC6, PPM1H, RUVBL2, HSPE1, CENPF, RBBP8, MDN1,
STIL, DNMT3B, NHP2, GAMT, MIS18BP1, AGMAT, CHL1, PARP1, SLC2A10, HNRNPAB, HEATR1, DCPH1, H2AZ1, BUB1B, LYZ, VDAC3, PCMT1, PHF10, GSTCD, MPHOSPH9, AKR1D1, FKBP5, SNRNP25, TIMM10, DPAGT1,
MRPL3, TRAK2, HSPBP1, ITIH3, NUS1, HAUS6, AZGP1, PPIH, KLK12, POLD2, GALK1, DHX29, PHKB, HNRNPF, SMARCB1, CHMP6, PIPOX, PEBP1, EIF4H, AKR7A3, GABPA, LRRC61, PSMA3, RUVBL1, GLB1L2,
IRX5, GNG3, WDR43, ARHGAP19, GMDS, PRODH2, CCT7, VRK2, CDC7, H2AX, TMEM176A, SDF2L1, ANP32E, TMA16, SNX5, HNRNPD, DENND2D, CHKA, FBF1, SLC17A9, CKS1B, ZNF273, DDAH1, GCH1, LOC102724652,
RRP1B, WDR62, ABHD11, LPGAT1, PTBP1, ASGR2, AP1AR, RAD51, STOML2, C4BPA, CAPN3, TFF3, SERPINA7, EXOSC5, MRPS30, MAN1A1, HMGB1, ACYP1, ITIH2, XPO1, PDS5A, NASP, NEIL3, AHSA1, UGP2,
KIFC1, CER1, ANGPTL8, POLR3G, BARX2, DCT, ENOSF1, SCGB2A2, PRUNE1, YWHAE, RRM1, ACOX2, MLEC, RNF38, CPOX, SORL1, APOH, BLM, AFM, NCAPD2, HPD, CPED1, UGT2B28, SERHL2, MYO5C,
CEP83, TMX1, TYR, B4GALT6, SEC61A1, DCP2, TMED10, PAXIP1, HBG1, LRRC59, TJP3, ATF5, KRTAP5-2, XRCC6, GCA, SCAMP4, MRPL23, NAV2, RRP9, ALPL, E2F5, ERBB3, RCC1L, MAP3K1, SMARCA5,
SIRT6, PSMC3IP, ADD3, RGN, SGTA, SERPINA1, KNTC1, NFE2, RFWD3, CENPN, SASH1, TIMCC, THOC7, SLCO4A1, TOPBP1, PUM3, SRMS, SYNE2, SLC19A1, TKFC, PDGFRL, FOXN2, C1QBP, MOCS2, YJU2,
MRPL11, SLC35A1, ACO1, GFI1B, HDAC6, TERT, CYP2C18, HNRNPDL, SATB2, ATP6V1B2, CLIP2, LUM, PSMC3, SEPHS1, CBFA2T3, CASP8AP2, ATAD5, RAB15, MTTP, ALOX12, SLC43A1, RECK, CASP6, XPNPEP1, PES1,
STX11, PNN, ATAD3A, CD36, COL9A3, DNAJC9, PIGN, SLC27A2, PRMT1, SLC37A1, SOX10, CPB2, CHPT1, GLDC, NSMCE4A, LRRC32, RHOBTB3, GAS7, PCYT2, NLE1, PLIN2, HMBS, CADPS2, CHURC1-FNTB, SAA4,
ARHGEF10L, AHSG, IDE, TTF2, PDGFRA, ZWILCH, CBX3, TRA2B, PAPSS2, DCXR, LSM2, ANAPC1, CYBA, MTHFD2, GCGR, DMBT1, PDSS1, PCDHB13, COL10A1, ITIH1, FAM76A, GATA4, NCAPD3, GPD1L, QDPR,
PRPSAP1, MMP17, DPYD, WDR46, CRISPLD2, THBS2, RITA1, EML4, PRODH, STC2, TIA1, CEP72, AASDHPPT, UROS, NOL11, NDC80, MACROD1, DBR1, LARP1, CENPX, ZNF835, DEK, IDH1

Set: CRCGN009_HEPG2_24H:C24
mitoxantrone 0.63 um perturbation at 24 h in HEPG2 (Carcinogenome)
